# Tumor cell survival in an immunodeficient host in KP1233, Rag1-/- mice

Organism: Mus musculus
Source: BioGRID ORCS
Library: Mouse Tumor Suppressor Gene (TSG) targeted library (Elledge, 2021) (CRISPRn, knockout, Cas9)
Format: in vivo, positive and negative selection
Genes scored: 472
Analysis: EdgeR
Hit criterion: Score.3 (FDR) < 0.1
Study: Martin TD (2021), PMID 34529489

Hit genes with a significant positive log2fc are enriched in a tumor population grown in Rag1-/- hosts upon KO.|Hit genes with a significant negative log2fc are depleted in a tumor population grown in Rag1-/- hosts upon KO.

Hits (4):
- Bap1 (Brca1 associated protein 1): Log2FC -3.21
- Luc7l3 (LUC7-like 3 (S. cerevisiae)): Log2FC -2.94
- Atm (ataxia telangiectasia mutated): Log2FC -2.53
- Cdc50a (cell division cycle 50 P4-ATPase accessory subunit A): Log2FC -1.9

Cells: KP1233 (Non-Small Cell Lung Cancer Cell Line)
Setup: Implantation to Mouse Model, Rag1-/- mice
Phenotype: tumorigenicity
